# LJP009 MCF7 24H-GSK-2334470-10

Organism: Homo sapiens
Source: Enrichr library LINCS L1000 Chem Pert
Set type: genes differentially expressed after treatment with a drug or compound
Resource: https://clue.io/

Up-regulated or higher (74):
ADGRG6, AKAP12, AMDHD2, ASAP2, ATP9A, CAPN2, CCDC92, CCNG2, CD55, CD59, CDK5RAP3, CDKN1A, CRISP3, CTBP2, CYP1B1, DCLK1, DDIT4, DRAM1, FOXO3, FZD7, GAS1, GATA3, GBP1, GBP2, H2AC6,
HMOX1, HTATIP2, IGF2BP3, IGKC, INPP4B, IRS2, ITGB5, KLF4, KLHL24, MAFF, MBNL2, MFAP5, MXI1, MYC, MYO6, NBPF10, NFKBIA, OSR2, PALLD, PBX1, PER1, PIK3IP1, PLIN2, RRAD, RRAGD,
SCGB2A2, SERPINB1, SH3YL1, SLC1A1, SLC35F2, SLC39A6, SMAD3, SNAI2, SNHG32, SOD2, SOX4, SOX9, SQSTM1, STAT1, TARBP1, TMC5, TMEM135, TPP1, TRIM2, TTC3, VAT1, WSB1, ZMAT3, ZNF91

Down-regulated or lower (75):
- ADA2 (adenosine deaminase 2)
- AOC1 (amine oxidase copper containing 1)
- ATP5ME (ATP synthase membrane subunit e)
- AURKA (aurora kinase A)
- BCHE (butyrylcholinesterase)
- BIRC5 (baculoviral IAP repeat containing 5)
- CA1 (carbonic anhydrase 1)
- CCNA2 (cyclin A2)
- CDC20 (cell division cycle 20)
- CDCA8 (cell division cycle associated 8)
- CDK1 (cyclin dependent kinase 1)
- CDKN3 (cyclin dependent kinase inhibitor 3)
- CHORDC1 (cysteine and histidine rich domain containing 1)
- CIT (citron rho-interacting serine/threonine kinase)
- CKB (creatine kinase B)
- COL1A2 (collagen type I alpha 2 chain)
- COL6A1 (collagen type VI alpha 1 chain)
- COX5B (cytochrome c oxidase subunit 5B)
- COX7B (cytochrome c oxidase subunit 7B)
- DCK (deoxycytidine kinase)
- DDX3Y (DEAD-box helicase 3 Y-linked)
- EIF1AY (eukaryotic translation initiation factor 1A Y-linked)
- F3 (coagulation factor III, tissue factor)
- FABP5 (fatty acid binding protein 5)
- GGH (gamma-glutamyl hydrolase)
- GINS2 (GINS complex subunit 2)
- GPN3 (GPN-loop GTPase 3)
- GRIA2 (glutamate ionotropic receptor AMPA type subunit 2)
- GTF2A2 (general transcription factor IIA subunit 2)
- H2AX (H2A.X variant histone)
- HSPA8 (heat shock protein family A (Hsp70) member 8)
- IPO13 (importin 13)
- KRT10 (keratin 10)
- LDHB (lactate dehydrogenase B)
- LGALS3BP (galectin 3 binding protein)
- LMNB1 (lamin B1)
- LY86 (lymphocyte antigen 86)
- MKNK1 (MAPK interacting serine/threonine kinase 1)
- MRPL33 (mitochondrial ribosomal protein L33)
- MRPL35 (mitochondrial ribosomal protein L35)
- MYCBP (MYC binding protein)
- NAT1 (N-acetyltransferase 1)
- NDUFA2 (NADH:ubiquinone oxidoreductase subunit A2)
- NDUFAB1 (NADH:ubiquinone oxidoreductase subunit AB1)
- NME1 (NME/NM23 nucleoside diphosphate kinase 1)
- PAICS (phosphoribosylaminoimidazole carboxylase and phosphoribosylaminoimidazolesuccinocarboxamide synthase)
- PLCXD1 (phosphatidylinositol specific phospholipase C X domain containing 1)
- PLK1 (polo like kinase 1)
- PNP (purine nucleoside phosphorylase)
- POLE2 (DNA polymerase epsilon 2, accessory subunit)
- PRPF4 (pre-mRNA splicing tri-snRNP complex factor PRPF4)
- RGCC (regulator of cell cycle)
- RPS21 (ribosomal protein S21)
- RPS4Y1 (ribosomal protein S4 Y-linked 1)
- S100A2 (S100 calcium binding protein A2)
- S100A9 (S100 calcium binding protein A9)
- SCG5 (secretogranin V)
- SERPINA7 (serpin family A member 7)
- SERPINE2 (serpin family E member 2)
- SKP1 (S-phase kinase associated protein 1)
- SLC2A1 (solute carrier family 2 member 1)
- SLIRP (SRA stem-loop interacting RNA binding protein)
- SNRNP25 (small nuclear ribonucleoprotein U11/U12 subunit 25)
- SNRPD2 (small nuclear ribonucleoprotein D2 polypeptide)
- SNRPG (small nuclear ribonucleoprotein polypeptide G)
- SPINK1 (serine peptidase inhibitor Kazal type 1)
- STAP1 (signal transducing adaptor family member 1)
- TAGLN2 (transgelin 2)
- TMEM14B (transmembrane protein 14B)
- TPX2 (TPX2 microtubule nucleation factor)
- TUBA4A (tubulin alpha 4a)
- TUBB (tubulin beta class I)
- UBE2C (ubiquitin conjugating enzyme E2 C)
- UGT2B17 (UDP glucuronosyltransferase family 2 member B17)
- UQCRQ (ubiquinol-cytochrome c reductase complex III subunit VII)
